Gene set: CRCGN017_MCF10A.TP53.M_24H:K02
Species: Homo sapiens
Database: Harmonizome dataset Carcinogenome Chemical Perturbation Carcinogenicity Signatures
Description: edaravone 33.43 um perturbation at 24 h in MCF10A.TP53.M (Carcinogenome)
Set type: small molecule perturbation
Association: gene-small molecule perturbation associations by differential expression of gene following small molecule perturbation
Measurement: gene expression by L1000 assay

Increased expression (18):
ADAM10, KDM5D, PHKA1, DDX3Y, MMP1, NFATC3, GRB10, USP9Y, EIF1AY, PDIA5, GFOD1, RAC2, SLCO1B3, POMC, NOL3, MINDY2, PRDX4, REXO4

Decreased expression (26):
UFM1, OXA1L, COG2, CD44, VDAC1, TARBP1, BID, BASP1, GRN, NAA16, PIK3C2B, PSMG1, SMC1A, PROSER1, PAMR1, WBP4, SYNGR3, SLC22A4, PUDP, NR4A2, SPAG7, RFC3, FBXO7, KDM5C, LOC124905557,
SLC7A5
